MOK KNOCKOUT MOUSE GSE15729 SAMPLE 2010
Mus musculus, KEA3, kinase perturbations GEO library

Content: genes that change after a single kinase is perturbed (GEO study)

Genes (284):
Tafa1, Actr3b, Astn2, AI314604, Gm13889, Manba, Map3k7cl, Haus8, Ppp1r18, Krt80, Efhd1, Clmp, Enah, Pam, Tent5b, Mup7, Golt1b, Cacnb2, 2310022B05Rik, Ky, Cthrc1, 9130008F23Rik, Rnd1, Tspan6, 1810055G02Rik,
Cyp26b1, Kcnab1, Fat1, Fgl2, Col15a1, Pycr1, C1galt1, Mcam, Gipc2, Tmsb15l, Thbs1, Nr1d1, Rgs4, Sema3a, Id2, Itga8, Zfp994, Saa3, Il17b, Plaat1, Tm6sf1, Mfap4, Cav3, Msrb3, B3gnt9,
Sost, Nexn, Cdr2, Serpine1, Zfp382, Sacs, Spp1, Cldn10, Foxc2, AI256396, Pdgfd, Stk38l, Scx, Stum, Ggh, Prrx2, Cdh11, Akr1c14, Chrna1, Xirp1, Rtl8c, Anxa3, Dapk2, 2310015D24Rik, AI507597,
Crispld1, Tnfrsf12a, 2310076G05Rik, Sfrp1, Gm11627, Fam114a1, Hsph1, Tmsb15a, Lratd1, Wtip, Ubtd2, Bmp6, Tceal1, Unc5d, Qpct, Tspan2, Ccn4, Npnt, Slc4a10, Vasn, Ctsh, Eml1, 2900054C01Rik, Snord123, Creb3l1,
P4ha1, Col5a2, Tmem47, Calhm5, Bdh1, Pprc1, Gkn3, Vcl, Fos, Ptprz1, Ntf3, Smad6, Susd5, Dnajb4, Slc2a13, Iqschfp, Ecrg4, Selp, LOC100048884, 2310030G06Rik, Clec11a, Zfp9, Jazf1, Kcnmb1, Hdac9,
Nedd9, Mup10, Tceal3, Fmod, Eln, AI645535, Zfp449, Bdnf, Tbx18, Tshz3, Emb, Rock1, Efhc2, Pamr1, Dgkg, Casq1, Scube3, Mettl24, 9330177L23RIK, Hspa1b, Ift43, Dubr, Hbegf, Sphkap, Dnaja1,
Glycam1, Gask1b, Chordc1, Clec4a3, Gnb4, Ptgs2, Med27, Rrad, Sgcg, Ccn5, Ppbp, Zcchc10, Rcan2, P3h3, Igfbp2, Anln, Hspa1a, Slc9a2, Tmem45a, Lancl3, Itih2, Sec23a, Icam2, Mmp12, Ereg,
P3h2, Ppp1r14c, AI451250, Sec24d, Chsy3, Zfp52, Srpx, 2310045N14Rik, Fcrl2, Sntg2, Bcl6, Tnmd, Chsy1, Tmem263, Npas4, Irf6, Ppp1r26, Ckap4, Josd2, Pdgfrl, Klhl30, Tceal8, Tmem117, Homer1, Foxs1,
Nfil3, Cd109, Manf, Jpt2, Slc2a10, Ccrl2, Myl7, Lbh, Ly75, Olfml2b, Col4a5, Tgfb2, Napepld, Rnd3, Hoxb5os, Sdf2l1, Gpc2, Wif1, Coq10b, Lox, Hacd1, Lypd8l, Gxylt2, Ggcx, Sema3c,
Tm4sf1, Creld2, S100a4, Btbd10, 1110059G02Rik, Itga9, Ihh, Kank4, Ccl12, Vnn1, Bace2, Nr4a1, Bambi, Igf1, Glt28d2, 2810433D01Rik, Poglut3, B3galt2, AU021092, Sertad4, Ltbp1, Gucy1b1, AI414108, Atf3, Ccn2,
Cnksr3, Gem, Sfrp2, Hspa1l, Gpx8, C1qtnf3, Plod2, Ear12, Wfdc1, Retnla, Fosb, Sgms2, Ramp1, Triqk, Ppp1r36, Lmcd1, Popdc1, Cks1b, Bmx, Hhip, C1qtnf2, Mylk4, Ear2, Wfdc21, Fbxo30,
Schip1, Pip5k1b, Kdelr3, Fam81a, Abra, Cap1, Bmp4, Magohb, Hspb2
